Gene set: BRD-K79390395_-666_MCF7_6.0_h_10.0_um
Species: Homo sapiens
Database: Harmonizome dataset LINCS L1000 CMAP Signatures of Differentially Expressed Genes for Small Molecules
Set type: small molecule perturbation
Association: gene-small molecule associations by differential expression of gene following small molecule perturbation
Measurement: gene expression by L1000 assay

Increased expression (36):
- 1060P11.3
- ABCB6 (ATP binding cassette subfamily B member 6 (LAN blood group))
- ABHD4 (abhydrolase domain containing 4, N-acyl phospholipase B)
- AK4 (adenylate kinase 4)
- ASS1 (argininosuccinate synthase 1)
- ATF3 (activating transcription factor 3)
- CBR3 (carbonyl reductase 3)
- COMP (cartilage oligomeric matrix protein)
- CXCL8 (C-X-C motif chemokine ligand 8)
- DDIT4 (DNA damage inducible transcript 4)
- DNAJB9 (DnaJ heat shock protein family (Hsp40) member B9)
- EDEM1 (ER degradation enhancing alpha-mannosidase like protein 1)
- FOSL1 (FOS like 1, AP-1 transcription factor subunit)
- GABRE (gamma-aminobutyric acid type A receptor subunit epsilon)
- GCLM (glutamate-cysteine ligase modifier subunit)
- HERPUD1 (homocysteine inducible ER protein with ubiquitin like domain 1)
- HLA-DQA1 (major histocompatibility complex, class II, DQ alpha 1)
- HMOX1 (heme oxygenase 1)
- HSPA1A (heat shock protein family A (Hsp70) member 1A)
- INSIG1 (insulin induced gene 1)
- KDM3A (lysine demethylase 3A)
- LPL (lipoprotein lipase)
- MCL1 (MCL1 apoptosis regulator, BCL2 family member)
- ME1 (malic enzyme 1)
- MIR22HG (MIR22 host gene)
- MSLN (mesothelin)
- NPR3 (natriuretic peptide receptor 3)
- OBSL1 (obscurin like cytoskeletal adaptor 1)
- PIR (pirin)
- SERPINE2 (serpin family E member 2)
- SERPINH1 (serpin family H member 1)
- SLC1A4 (solute carrier family 1 member 4)
- SLC2A3 (solute carrier family 2 member 3)
- SLC7A11 (solute carrier family 7 member 11)
- TXN (thioredoxin)
- TXNRD1 (thioredoxin reductase 1)

Decreased expression (34):
ADIRF, NR2F6, TGM2, MFNG, HOXA5, GUCY1A1, TFF1, FBLN1, RNF128, C1QA, CYP3A5, RGS5, NKG7, SNX10, SULT1C2, PRKCD, TNFSF10, DENND2D, CXCL9, PEG10, C7, CCND1, RHOBTB3, TESC, GPD1L,
SOX11, MEST, FIS1, SEMA3C, LGALS3BP, DHRS3, FHL1, CYBA, HES1
